Organism: Rattus norvegicus
Source: Enrichr library DrugMatrix
Set type: genes differentially expressed in rat or human cells and tissues after a compound
Resource: https://ntp.niehs.nih.gov/drugmatrix/

Up-regulated or higher (276):
Abcb11, Abcb6, Abcc6, Abhd14b, Abtb2, Acad8, Acadm, Adora3, Akap4, Akr1a1, Akr7a3, Alb, Apoa1, Apoa2, Apoa5, Apoo, Arap1, Asic3, Asxl1, Tat, Atp5f1d, Atp5mc3, Atp6ap2, Baat, Banf1,
Bmal1, Bsg, Bzw1, C13h1orf115, C1qbp, C3, Capn15, Capn6, Cavin3, Ccdc47, Ccl22, Cdk9, Cdkn1a, Chpt1, Chst10, Cisd1, Clcn1, Clp1, Clta, Cnpy3, Coa5, Col18a1, Comt, Copa, Cops9,
Cp, Cpb2, Cpn1, Cpt1a, Csad, Csrp1, Cth, Cyb5a, Cyp1a2, Cyp2c6, Cyp3a18, Cyp3a23-3a1, Dapk1, Dhrs1, Dio1, Dusp2, Ei24, Eif4g2, Eif5, Ephx1, Etf1, Faap24, Fabp7, Fads1, Fam111a,
Fam98a, Fbxw11, Fcna, Fmo1, Foxa3, Fth1, Gars1, Gc, Gck, Ghdc, Gjb1, Gldc, Glmp, Glod5, Gsr, Gstm1, Gstt3, Guk1, Hadh, Hao2, Hbs1l, Hmga2, Hmgcr, Hmgn1, Hpn,
Hrg, Hspa8, Hspb3, Htra1, Ibsp, Icam1, Igfbp2, Immt, Inhbe, Insig2, Itih3, Jun, Kansl2, Katnbl1, Kcna2, Kgd4, Pnp, Kmt2b, Kti12, Lage3, Lamp1, Ldha, Ldhal1, LOC302085, Lrp1,
Mag, Marchf6, Mbd3, Med1, Mgat3, Mgst1, Micos10, Micu2, Mmp2, Mogs, Mrfap1, Mrpl17, Mrps12, Mrps16, Mrps35, Mrps5, Msrb1, Mtarc1, Ndufa5, Ndufaf8, Nlgn2, Npc2, Nptxr, Nqo1, Osgin1,
P4hb, Pabir1, Pacsin3, Pah, Papss1, Pbld1, Pck1, Pcmtd2, Pcsk7, Pecr, Peli1, Pemt, Perp, Pfdn1, Pgap6, Pgk1, Phb2, Phlda3, Pianp, Pigr, Pigu, Pkdcc, Pkig, Pklr, Plbd2,
Plpp2, Pmvk, Pnpla2, Pnrc1, Pc, Pold4, Pole4, Popdc2, Ppp4r3a, Proc, Prodh2, Prps1, Psma1, Psmb4, Psmc4, Psmd13, Psmd2, Psmd3, Ptpa, Pts, Pyroxd2, Rarres2, Rdh16, Retreg1, Rexo2,
Rmnd5a, Rnf5, Rnf8, Rpl12, Rps15, Rps3a, Rps7-ps20, Rps8, Rraga, Rrp7a, Rtl8a, Samm50, Sars1, Sc5d, Scn4a, Sec22b, Selenbp1, Selenop, Serp1, Serpina3c, Serpina3n, Serpina7, Serpind1, Serpini2, Sert1,
Sf3b2, Shmt2, Sigmar1, Slc17a5, Slc19a2, Slc22a7, Slc25a25, Slc25a30, Slc66a2, Smad5, Smim14, Snx3, Spcs3, Spon2, Srd5a2, Ssr2, Stmp1, Sumo3, Tacr1, Taldo1, Tars1, Tcp1, Timm13, Tjp1, Tmed9,
Tmem134, Tmem256, Tmem97, Tmt1a, Tnfrsf9, Tnfsf12, Tprg1l, Trir, Tsku, Tst, Tubb4b, Ube2z, Ubl4a, Ugdh, UGT1A6, Uqcrh, Urah, Uso1, Usp38, Usp5, Vdac2, Vps29, Vps51, Wbp2, Zc3h15-ps3,
Znrf1

Down-regulated or lower (324):
Gsta2, Carhsp1, LOC498277, Mrpl18, Cyp2e1, Aif1, Cd74, Grpel1, Abat, Rcl1, Cox7b, Klkb1, Bet1, Acp2, Rbis, Cope, Sub1, Psmc2, Fabp1, Nfib, Amacr, Creg1, Dhrs3, Rpl32, Eif3h,
Lamp2, Otc, Paxx, Apcs, Plg, Tmbim6, Bri3, Gsta3, Yrdc, Egfr, Sdf4, Rnase4, Snrnp25, Aldh3a2, Lcat, Cr1l, Asgr1, Timm8a1, Urod, Adh4, Dnpep, Mterf4, Echs1, Xylb, Gls2,
Erlin1, Hibadh, Acadl, Ugp2, Uqcc2, Mrpl32, Nit2, Ndufb8, Herpud1, Trap1, Lrpprc, F10, Adh1c, Bkgd, Cyp2a2, C9, Kdelr2, Rbks, Mgat4b, Cul3, Ube2b, Hprt1, Dpyd, Tollip, Ca3,
Gstp1, Azgp1, Rnls, Kmo, Nrep, Ctsc, Vtn, Ftcd, Sdc2, Mrps7, Adtrp, Acsl4, Gbe1, Xirp1, Rps11, Pdia5, Mif, Tmed7, LOC685548, Timm10, Tmem218, Pgrmc1, Ndufb10, Pdia4, Ncl-ps1,
Rpl39, Eif2s1, Serpina3m, Pfdn5, Upb1, Ppa1, Alad, Kdelr1, Usp18, Npm1, Mocs1, Fbp1, Oas1k, Slco2b1, Avpr1a, Apoe, Sds, Pdcd6ip, Stap2, Fasn, Gucy1b2, Cdo1, Plpp3, Tram1, Desi2,
Serpina10, C1qb, C4bpa, Commd6, Hnrnpm, Stat2, Tsc22d1, Reep6, Sdf2l1, Bckdhb, Nr0b2, Fcgrt, Cdc42, Mdh2, Kat2b, Dgat2, Mpc1, Ndufv2, Gnpnat1, Tm9sf2, Washc3, Slc40a1, Acly, Ca5a, Yipf5,
Atp13a1, Txnip, Rdh11, Hmgcs1, Gchfr, Rps6, Fahd2a, Psma6, Rbm39, Fah, Pdia3, Sod1, Slc2a2, Mrps30, Lipc, Sec11c, Fkbp11, Myd88, Sult1e1, Akr1c14, HSD3B, Rps17, Slc25a20, Hacl1, Auh,
Selenow, Fmo3, Gda, Ugt2b15, Tpt1, Acsl1, Ubl3, Hspe1, Acads, Ankrd46, Wfdc2, Fbxo9, Tmem205, Ndufb5, Amfr, Prdx4, Nr1h4, Slc27a2, Mtarc2, Tspan12, Psme2, Snrpel1, Ces1c, Ivd, Inmt,
Kank1, Rps20, Dnase1l3, Ece1, Cyp2c22, RGD1565157, Ankrd13c, Ltap1, Ehhadh, Prph, Tm4sf4, Gnmt, LOC100910973, Apoc1, Swi5, Cmc1, Mbl1, Zfp354a, Glul, Cyp7a1, Ang, Hsd17b2, Ube2l6, Prdx2, Manf,
Mat1a, Gamt, Btf3, Enpep, Wbp1l, Il33, Enpp2, Usp2, Eef2, Rbm25l1, Stac3, Rnaset2, Clec4f, Grhpr, G6pc1, Mrpl41, Nipsnap1, Use1, Eci3, Rps19, Cbr4, Txn1, Ces1e, Dcxr, Cd302,
Unc50, Cdc50a, Isca2, Cebpa, Crem, Lsr, Pnpt1, Fetub, Cxcl12, Ccl6, Cyp2c11, Esd, Alas2, C2, Pacc1, Slc22a18, Nedd8, Srd5a1, Oaf, Gclm, Tmem223, Cd63, Fbxw5, SULT1C1, Ak3,
Hsd3b7, Map2k5, Sod2, Akr1c3, Psma5, Rab29, Selenof, Zfp36l1, Fgb, Churc1, C1qa, Ubr7, Atp5po, Rida, Tmem176a, Ndufa3, Pcca, Nme2, Akr1d1, Sult1a1, Vkorc1, Naxd, Acaa2, Slc25a10, Park7,
Spp2, Aadac, Ostf1, Snw1, Eef1b2, Pmpca, Rbm8a, Rps10, Ethe1, Mgmt, Nomo1, Rpl23, Fh, Sec23b, Atp5mc1, Igfbp3, Calm2, Sparc, RT1-Da, Tbca, Cfi, Bcap31, Rbp1, Cdh1

Gene set: Sildenafil-300 mg/kg in Saline-Rat-Liver-0.25d
